# Baicalin_NCI-H1573

Organism: Homo sapiens
Source: Harmonizome dataset Tahoe Therapeutics Tahoe 100M Perturbation Atlas
Set type: drug perturbation
Association: gene-drug perturbation associations by differential expression of gene following drug perturbation
Measurement: gene expression by RNA-seq

Baicalin perturbation in NCI-H1573 cell line (Tahoe Therapeutics)

Increased expression (100):
ELL2 GRAMD1B TOP1 TXNRD1 TBC1D22A PM20D1 SEMA3C SLTM ITGB1 MCL1 SPAG9 PHLDA1 MYH9 RUNX1 MYOF PPP6R3 TSC22D2 TES RTN4 PDLIM5 DYNC1H1 GLS2 VMP1 CAMTA1 VCL
GSK3B BCAR3 GCLC KCNMA1 HIVEP2 NABP1 ANKRD17 DOCK5 STRN3 LAMA4 ANKRD11 ITGA2 PDE4D NR3C1 OGT PLEC SAMD4A NPAS2 LRBA UBA6 USP34 RAB7A BMP6 LRP12 EXT1
AGO2 SMYD3 TRAPPC9 SFPQ CCNL1 ATP2B1 FZR1 YWHAZ HNRNPC CSNK1A1 PUM2 JMJD1C THSD4 PSME4 SRGAP1 DTNA UBE2D3 SLC7A11 FAT1 MACF1 ETS1 DSCAM HUWE1 ATP13A3 OGA
NFAT5 KPNA4 HYOU1 CTNND1 ZNF638 YTHDC1 SIPA1L1 MSN RBM39 NPTN ACTN1 RABGEF1 KDM6A SCEL ZC3H11A SETX FHIP1A HERC4 PPFIA1 SPRED2 USP9X EPAS1 ATF6 SYAP1 ADAM9

Decreased expression (100):
ERO1A, GAPDH, TMSB10, EGFR, CEACAM5, CAV1, NDRG1, S100A10, TPT1, ZMYND8, SOD2, ATP1B1, STAT1, PTMA, LDHA, PARP14, ACTG1, IFI6, B2M, CEACAM6, PTGS2, EFNA5, ENO1, LAMC2, STC1,
TRIM56, MT2A, SP100, CD55, PKM, EIF2AK2, AHNAK, LOC112694756, MYL12A, HLA-B, LRP1B, TMTC2, PTPRM, CST3, P4HA1, KRT18, SEC61G, ANKRD12, ANXA2, SEMA4B, RPL35A, BZW1, LAMB3, CALM1, RPS3,
RNF213, EIF1, BTG1, NCOA7, GNAS, ELF3, DSG2, RPLP1, EGR1, MX1, S100A6, GM2A, RPL30, BIRC3, RPL37A, RPS27A, FAM13A, CCND1, RPS8, CXCL8, ASPH, SLC38A1, RPL34, CAV2, CSTB,
KRT19, RPS24, ARRDC3, GNPDA1, PMP22, KRT7, AGR2, IER3, FTH1, COXFA4L3, BACE2, AHNAK2, CP, RPS12, IFI44L, CD99, SERPINB1, FOS, RIGI, PLSCR1, RPL12, H1-0, HLA-E, SCD, ABCC3
